# Epothilone-B

Organism: Homo sapiens
Source: Enrichr library LINCS L1000 Chem Pert Consensus Sigs
Set type: genes differentially expressed after treatment with a drug or compound
Resource: https://maayanlab.cloud/sigcom-lincs/#/Download

Up-regulated or higher (239):
P3H2 CNN2 CDCA8 INHBB OLFM4 OXTR CXCL3 LEFTY1 SLC12A2 PSMD12 ZNF512B KIF14 IRS2 STAR SERPINA5 SAP18 MT2A PTTG1IP ANXA1 MT1X DIRAS3 ID1 TPM1 MOCS2 RUNX3
FDX1 RPL26L1 ACTN4 LMO3 MT1F ANXA3 PRKAR2B PFKP SNRPF ATP5PD GTF3A SRSF4 TRIM14 COCH MED1 POLR3E DEPDC1 HBD YRDC DDX10 EIF3B SACM1L EMC8 FNBP1 PSRC1
UBE2S NMU RIOX2 TWIST1 NXF3 SATB2 ITGA6 CDKN1A DLC1 BASP1 GPM6A DAXX TCL1A REXO2 MTIF2 PNO1 CDA JPT1 FXYD5 WIF1 CCNB2 CENPE CCDC59 COTL1 DDX39A
TPSB2 GABRE ATP5IF1 KIF20A SLC2A5 HSP90AB1 PTBP2 SSX1 ANKRD27 ESF1 OSBPL3 VTCN1 CD53 TIMP1 TIMM13 GTF2H5 LSM5 COX7A2 CXCL2 TPSAB1 TUBB6 PSMD9 INPP4B RRS1 ETF1
S100A12 CUX2 RPS6KA2 FOSL1 RUBCNL RNF11 NNMT AUTS2 SH2B3 PHLDA1 PRPF4 SELL ECPAS KIF5B GPR171 TPBG PSMD4 ITGB4 GAL CAVIN1 GAS2L1 MT1G TSPAN4 LARS2 SLC39A8
L1TD1 ANPEP ACTN1 PEBP1 JADE2 DLK1 NT5E CSGALNACT1 TOB1 FAM171A1 NDC80 PRKCA LPL AMZ2 MYBL1 NTAN1 TENT5A RARRES1 PSMA7 MFSD12 GATA2 SDC3 AMMECR1 CCNB1 RPS27L
CLC MPHOSPH6 BIRC5 SLC35F2 ARL4A FSTL1 SENP6 U2AF1 COX4I1 RABEP2 LTF TGFBI MT1E STEAP3 ELANE MMP9 LSM7 RPP38 FBL NFKB1 SESN1 GLIPR1 EREG FGF13 NELL2
CDKN3 AXL ZDHHC11 KPNA2 ALCAM TMEM158 PTGDS JMJD6 SNAPC1 TGFB1 BIK CDC20 LOXL2 SDC2 EBNA1BP2 PPP3CA GPRC5B ELOA ZMYND8 PLK2 PODXL CLIC5 NANOG PSMB7 COLEC12
LRRC59 CAV2 BUB1 TARP AURKA PITRM1 NPTX2 CAV1 JCHAIN PFDN4 MT1H RGCC SCD5 CRISP3 GMPR CDH1 UTP14A PLK1 SEC62 ACTC1 PTX3 ADIRF SPAG5 TFPI ITGA3
MOK POLR3G CLIC1 DPH2 RPL36AL MS4A3 MT1HL1 NOP16 WT1 REEP5 COL18A1 ABCG1 NPM3 USP7

Down-regulated or lower (247):
AGT AHCY AKR1B10 AKR1C1 AKR1C2 AKR1C3 ALDH1A1 ALDH3A1 ALDOC AMACR ANG AP3M2 APLP2 ASCL1 ASPN ATAD2 ATP1B1 ATP6V1D ATP6V1E1 BET1 BEX4 BMP2 BNIP3 BNIP3L C1S
CADM1 CALD1 CAMK2N1 CASP2 CASP7 CBX5 CCNE2 CCNF CD1E CD58 CDC45 CDC6 CDCA4 CDK1 CDK2 CDK2AP2 CDT1 CHEK2 COG5 COPA CPD CRIP1 CRYL1 CYB5A DCAF16
DDIT4 DEPP1 DNAJB1 DNAJB9 DTL DUSP5 ECHDC2 EED EFNB3 ENO2 ERGIC3 FADS1 FAR2 FEN1 FGG FGL2 FIS1 FMO2 FMOD FOXJ3 FXYD2 G3BP1 GCH1 GINS1 GINS2
GNPDA1 GOLGA7 GOLT1B GPC3 GUCY1A1 HADH HBP1 HELLS HILPDA HMGA2 HMGCS1 HMOX1 HNRNPH2 HOXA5 HSPA1A HSPA2 HSPA6 HSPH1 HTR2B IDH1 IDH2 IDI1 IFI6 IFNGR1 IGF2BP2
IGFBP5 IMPA2 INHBA INSIG1 INSIG2 IRF9 KDELR3 KLHL24 KRT13 KRT19 L1CAM LAMP2 LBH LPCAT1 LUM MAGED1 MAN2A1 MAPK1 MBP MCM2 MCM3 MCM4 MCM5 MCM6 MCM7
MDK MFAP2 MGP MLLT11 MPZL2 MSH6 MSMO1 MTHFD2 MTMR11 MXRA5 MYH10 NDRG1 NEDD9 NISCH NOP53 NPC2 NREP NUSAP1 OGT P4HA1 P4HA2 PANK3 PCLAF PCNA PCP4
PCYOX1 PDIA6 PDK3 PDZK1 PEG10 PEX11B PGK1 PGM1 PHGDH PLAT PLCXD1 PLIN2 PLTP PMM1 POLD3 PPP1R3C PSAP PTGIS PTPRD PYROXD1 QPCT RAD51AP1 RAD9A RANBP1 RASGRP1
RBBP4 RETREG1 RFC2 RFC4 RFC5 RGS4 RHOB RHOBTB1 RNF128 RNMT RP2 RPL10 RRM2 RUFY3 S100A14 S100P SCD SERPINB3 SFTPA2 SINHCAF SLBP SLC16A4 SLC25A1 SLC2A10 SMCO4
SNX4 SOX4 SPINK1 SRC SRP54 SST STAT1 STMN2 SULF1 TACSTD2 TCEAL9 TCIM TENM4 THBS2 TM7SF2 TMED10 TMEM106C TMEM165 TMEM38B TMEM45A TMEM51 TMEM97 TMF1 TOMM70 TOP2A
TOPBP1 TOR1AIP1 TRIB1 TSPAN6 TUBB TUFT1 TUG1 TXNDC9 UBE2A UBE2C UBQLN2 UCP2 UNG USP1 VCAM1 VLDLR VPS72 WEE1 WFDC2 WWTR1 ZSCAN18 ZWINT
